Gene list: CPC019 PC3 6H-BRD-K23582869-10.0
Species: Homo sapiens
Database: Enrichr library LINCS L1000 Chem Pert
Set type: genes differentially expressed after treatment with a drug or compound
Resource: https://clue.io/

Up-regulated or higher (28):
SMC1A, NR0B1, EDA, ENSA, FBXO9, HDGFL3, NR0B2, NOTCH1, KBTBD11, PTK2B, C5, APOC4, ADH5, AFF1, APOE, CCL25, COL4A3, ALOX5AP, ADCY2, BCR, CPOX, SLC14A2, MIA2, P2RY2, CEP68,
HTR5A, ASGR2, CA14

Down-regulated or lower (8):
ATP2B1, BCAS1, DYNLL1, EED, GABRG2, MAP2K7, MAPKAPK2, XPO7
